Gene list: BC-94-GN01_1uM
Species: Homo sapiens
Database: Harmonizome dataset NIBR DRUG-seq U2OS MoA Box Gene Expression Profiles
Description: Dose=1uM, Pyrimethamine, Dihydrofolate Reductase (DHFR) Inhibitors;Pharmacological Chaperones targeting DHFR, GSTP1 (Novartis, 4993)
Link: https://pubchem.ncbi.nlm.nih.gov/compound/4993
Set type: drug perturbation
Association: gene-drug perturbation associations by differential expression of gene following drug perturbation
Measurement: gene expression by RNA-seq

Increased expression (7):
- SNRPD2 (small nuclear ribonucleoprotein D2 polypeptide)
- FCER2 (Fc epsilon receptor II)
- TRMT112 (tRNA methyltransferase activator subunit 11-2)
- LAS1L (LAS1 like ribosome biogenesis factor)
- TMA7 (translation machinery associated 7 homolog)
- MTHFD1 (methylenetetrahydrofolate dehydrogenase, cyclohydrolase and formyltetrahydrofolate synthetase 1)
- RPS18 (ribosomal protein S18)

Decreased expression (8):
- S100A4 (S100 calcium binding protein A4)
- IMMT (inner membrane mitochondrial protein)
- HMGA2 (high mobility group AT-hook 2)
- PMAIP1 (phorbol-12-myristate-13-acetate-induced protein 1)
- PIGW (phosphatidylinositol glycan anchor biosynthesis class W)
- KIAA0319L (KIAA0319 like)
- EGFLAM (EGF like, fibronectin type III and laminin G domains)
- SMIM29 (small integral membrane protein 29)
